Gene set: CBR3
Species: Homo sapiens
Database: Harmonizome dataset LINCS L1000 CMAP CRISPR Knockout Consensus Signatures
Description: carbonyl reductase 3. Carbonyl reductase 3 catalyzes the reduction of a large number of biologically and pharmacologically active carbonyl compounds to their corresponding alcohols. The enzyme is classified as a monomeric NADPH-dependent oxidoreductase. CBR3 contains three exons spanning 11.2 kilobases and is closely linked to another carbonyl reductase gene - CBR1. [provided by RefSeq, Jul 2008] (NCBI Entrez Gene Database, 874)
Link: https://ncbi.nlm.nih.gov/gene/874
Set type: gene perturbation
Association: gene-gene associations by differential expression of gene A following perturbation of gene B
Measurement: gene expression by L1000 assay

Increased expression (250):
SLC1A1, EXT1, F2RL1, CDC42, NPTX2, SLC7A7, IMPA2, MYH10, NUDT9, PAPSS2, PLK1, LAPTM4B, XIC, NVL, SLC4A4, FLRT3, RAD23B, SLC3A1, DAPK1, SSBP2, SPINK1, P3H2, CD59, LXN, LTA4H,
MICAL2, LRRC17, ANXA6, CYFIP2, FKBP10, PCSK1N, TREM1, FUS, TMED9, BST2, LTBP1, SFRP1, SELL, NSG1, TFPI, CYB5A, C7, MALL, LGALS4, DNAJC7, CD52, DIPK1A, S100A12, AZIN1, CAST,
BMP2, SLPI, BIRC5, IFITM2, EPCAM, SPINK2, EFNA1, ATP1A1, CXCL14, ADGRF5, FGG, TAF15, CFI, EDN1, FABP5, SLC37A4, PRDX4, NTS, RRAS2, LGALS13, GPC3, TMEM45A, CD48, P3H4, RETREG1,
ARID4A, ZBTB16, MPZL2, PECR, SPINK5, GSTA1, FGR, GSTA4, METTL9, CRYM, PBX3, TAGLN, BTNL8, RAB20, SYBU, LMNB1, ACAT1, NQO2, BAX, OPHN1, VWF, RDX, BMP6, IFT57, SORBS3,
VNN1, PRG2, FZD6, DLGAP5, DLST, RRM1, MLF1, ADSL, PTDSS1, GPRC5A, PDIA3, MRPL23, TCF21, EIF3E, C6, TSPAN3, CGRRF1, PRDX2, ARMCX2, PRKAR2B, NRGN, UPB1, SELENOW, ATXN10, CRELD2,
POLE2, ISOC2, SIRT3, ALOX5AP, HBEGF, CDH1, SGCB, TYRO3, SULT1C2, GALNT10, RXRA, ATP5MC2, PDLIM2, WDR7, LAMP3, S100A9, CFDP1, NRIP3, SRSF3, ACAA2, EPHB4, CRABP1, BGN, ABHD6, TMSB15A,
RGS10, HTATIP2, GMFG, DEFA4, NUCKS1, DNTT, TSPAN8, EI24, SALL2, RPL36, PCYOX1L, GALNT6, MAPK1IP1L, HPF1, APOBEC3B, SIVA1, MT1HL1, APOO, KRT1, MYH11, COX7A2L, FKBP3, CAMP, MFNG, ELAVL1,
BPHL, SPTSSA, TMEM38B, MRPL48, ASRGL1, NETO2, EDEM1, TADA2A, RASGRP1, SFTPD, CSRP1, PRPF4, PFKM, CDCA3, PRPF19, GPR37, RBM3, TSPAN12, SCNN1A, RPS9, TEK, HSPA2, PTGS2, LORICRIN, KCNJ15,
CYTIP, SV2A, GDI2, CAPRIN1, RASSF7, LMAN1, PSMD4, ACTG2, HSDL2, SIX1, HTRA1, ANG, ACAT2, ICAM3, LIG1, MYDGF, SFTPA2, COPS4, PEG10, ACTL6A, IGLL1, SCD5, NAP1L1, FUT1, ARG1,
SHCBP1, TUBA1A, INTS8, VNN2, PGAP4, ACTA2, TMC5, HEY1, GAL, CPM, CACNA2D2, COMMD3, TFPI2, JAG2, ETFB, DPP4, LGALS2, NMT2, MYL12A, TALDO1, MAP2K6, CDK14, SYNE2, IFT52, MRPS10

Decreased expression (249):
TGFBI, KRT7, CBR3, GNAS, PLTP, GPNMB, TXLNA, PCP4, GSN, NIBAN1, VCAM1, TPSAB1, S100A2, TFF1, EIF5A, PHACTR2, CXCL10, KRT19, ISLR, S100P, ITGB4, MFAP5, COL15A1, TPD52L1, SLC2A1,
BIK, SEMA3C, CHN1, TNFAIP2, PSCA, CXCL11, FABP4, PLAU, PDLIM4, PHLDA1, MAN2A1, DEFA5, SFN, KRT13, PTGER4, CYFIP1, SERPINF1, MKNK1, ACKR3, TFF3, CLU, COL11A1, SIK1, GALNT12, PGAM1,
PMP22, TSC22D2, LYST, ARID4B, PLPP3, SOD2, FXYD3, COL14A1, CLPX, KRT5, GRIA2, MAF, ZNF12, GPX1, SCAND1, CXCL9, ZNF652, H2BC5, TRIM29, TRAF5, F13A1, CXCL13, LOXL1, TACSTD2, TAX1BP3,
DNAJC6, P2RY14, NIT1, RTN2, SLC1A3, TCN1, CD40, SLC30A1, RPS4Y1, CD9, LITAF, LYPD3, SLC75A1, MITF, WSB2, KRT8, NTRK2, ITGAV, SORD, COMP, SELENOP, GRAMD2B, ADO, PLAGL1, IRS2,
SNAI2, CORO1B, SPRY2, JMJD1C, ADIRF, TIMP3, DAAM2, S100A10, LRP8, COL6A2, ST6GALNAC2, STC2, TBX3, CHGB, EIF2S3, CLIC3, VAMP1, COPA, ADAT1, SERPINA1, SERPING1, ZEB2, MED15, WASHC4, GBP1,
APOL1, PTGES, CAPG, SLCO4A1, MRPS30, ZEB1, DHRS2, ATP6V0E2, EPHA2, MAPK6, CRIP1, OGT, SGK1, PRKCA, HSPH1, TOB1, TGFBR3, DAB2, ZNF185, MMP12, MXRA5, REG3A, H2BC21, CSAD, CAAP1,
MAP7, QKI, DSP, PKM, H1-2, PPIF, STAT6, DENND4C, GCLC, SCAF11, COX6A1, CFD, ACADVL, PRAME, H2BC9, GABRE, GOLGA8A, MED13, SIAH2, HSPA1A, IFI27, MXRA7, TENT5A, IL1RN, MX1,
LMNA, H2AC8, TAP1, ZMPSTE24, CHI3L1, STIP1, HSPB8, CCL19, LUM, PEA15, GADD45A, FTH1, ANKRD11, TAF1D, MLLT11, PNISR, NUP58, MS4A6A, SLC38A1, ENPP2, DDX21, ZCCHC8, SLC35D1, CTSB, LSS,
GATA2, NKG7, GPR87, SLC5A6, GNE, SRSF11, SRC, BAZ2B, PAXBP1, KCTD5, REL, FAM13B, HNMT, EPHX1, WBP2, ABHD4, ACTB, SLC20A1, CEBPB, ZKSCAN1, ALDH3A1, GREM1, FUCA1, FCER1A, CHIC2,
PDZRN3, TRMT11, TNFRSF10B, DEFA6, F3, DYNLL1, SECISBP2L, IRF9, AFG2B, CSTA, DUOX2, HSPA6, IFNGR1, IDO1, SOX9, ECM2, RND3, ZMAT3, ITGA6, DUSP14, SCRG1, MAEA, STATH, KANK1
